# GNG14

Organism: Homo sapiens
Source: CM4AI KOLF21J CRISPRi Gene Perturbation Atlas, Harmonizome

Up-regulated genes (219):
NDRG1, RAPSN, VN1R1, ERICH3, EDDM3A, SLX1A, MAP3K7CL, ARL9, NAT2, CDCP2, NENF, KCNK1, TRIM17, SLC22A7, PCDH1, ELOA2, TIAL1, TMEM184A, HKDC1, SIAH3, MEIOSIN, TSHZ1, KRT80, LENEP, PSMB9,
SPACA1, CA4, TRIP4, DCLRE1A, TBX22, VTN, CATIP, SRPK3, OASL, PRAP1, HHATL, FOXP4, ITGB7, CDH8, MYO1G, C20orf144, IL17B, HLF, LTB, ZNF726, CDH5, PF4V1, S100B, NPR3, MBTPS2,
TRADD, CHRNA6, SYCE3, OC90, PHOSPHO1, MMP3, RHCE, FIBIN, RSPH10B, RAB13, FAM180A, EPGN, PSME1, PAX6, ACE2, TMEM229A, ZNF598, MDFIC2, RGPD3, PRTN3, CYP2A6, CTNNA1, RAD54L2, MUC21, SLC22A31,
SLC36A2, CSAG3, LMNTD1, OR1L6, ASB10, MNX1, SART1, PKD1L1, SPINK13, C3orf22, PARP10, TEX29, TNS1, NFATC3, OR14A2, SRARP, THPO, GREM1, HLA-C, FCER2, SHOX2, NPY2R, FOXB1, ERLN, IGSF9B,
MYL4, HGF, ASAH2, RAB34, PMP2, ZNF843, LRRC1, LTF, IZUMO3, CAMK2A, PCDHA8, SEMA3D, KLF1, NLRP6, UGT3A2, HBB, OPRK1, KLK11, VDAC2, TMED9, IFITM10, GGN, GLYATL1B, FOXC1, SLC17A8,
TRIM55, OSGIN1, ROPN1B, CLCN7, OPN1SW, RGPD4, SPATA9, PAX7, FNDC9, FZD1, RFT1, GBA3, MRPL27, CHRD, RERGL, RNASE7, HSF4, R3HDML, LRRTM2, TTLL13, CACNA1S, GALNT15, FBXO39, C17orf113, SIRPD,
ZBBX, UPK3B, LRG1, AIPL1, TM4SF1, KCNN4, TDRD6, MUC5B, HTRA4, PGAP1, WNT3A, CA9, SYT12, SDR9C7, NOG, CLCF1, C1orf105, CSNK2A3, LRRC55, TULP3, MAP3K19, DND1, ALS2CL, IL5RA, PEX16,
TRIM74, GLRA3, VTA1, GSTA1, PI16, SMIM31, PLGLB1, LTA, MYOC, ALDH1A1, SLC4A7, KCNRG, TMEM100, CPXM2, C6orf58, KCNJ5, PCDHGB5, TMPRSS6, KHDC3L, CATSPER3, HAVCR2, HLA-DOB, HS3ST6, DDAH2, TPBGL,
GJB5, REG1A, ABRA, LHX2, GABRA4, DYNAP, CEBPA, ZNF540, IMPG2, VPS52, SBSN, NPIPB15, NRROS, ANKRD16, SHCBP1L, ACKR2, MS4A14, GFI1B, ACTL8
